# PTPRK

Organism: Homo sapiens
Source: Harmonizome dataset LINCS L1000 CMAP CRISPR Knockout Consensus Signatures
Set type: gene perturbation
Association: gene-gene associations by differential expression of gene A following perturbation of gene B
Measurement: gene expression by L1000 assay

protein tyrosine phosphatase, receptor type, K. The protein encoded by this gene is a member of the protein tyrosine phosphatase (PTP) family. PTPs are known to be signaling molecules that regulate a variety of cellular processes including cell growth, differentiation, mitotic cycle, and oncogenic transformation. This PTP possesses an extracellular region, a single transmembrane region, and two tandem catalytic domains, and thus represents a receptor-type PTP. The extracellular region contains a meprin-A5 antigen-PTP mu (MAM) domain, an Ig-like domain and four fibronectin type III-like repeats. This PTP was shown to mediate homophilic intercellular interaction, possibly through the interaction with beta- and gamma-catenin at adherens junctions. Expression of this gene was found to be stimulated by TGF-beta 1, which may be important for the inhibition of keratinocyte proliferation. [provided by RefSeq, Jul 2008] (NCBI Entrez Gene Database, 5796)

Increased expression (250):
LCN2 LSM5 NPEPL1 TCN1 CFD OLFM4 SPINK1 XIC CHAC1 TFF3 CD36 TOB1 LGALS4 ANXA3 CLC GREM1 FABP4 RUFY3 RTN2 ATP8B1 SOX9 DEFA4 SMC1A JCHAIN GPX2
USP7 S100P MARCKS GATA6 CTSG AGR2 S100A9 WDR7 PAN2 RNASE3 WSB1 ZNF160 SYNGR3 TSPO MSANTD2 PTPRN2 NOTCH2NLA FBXW12 PKP2 PRG2 NMU CILP AZU1 MAFB COMP
ZNF721 S100A12 GOLGA8A KCTD12 ELANE PYCARD PRSS3 AKR7A2 TAGLN SFRP4 SCGB2A2 APOD NEAT1 GUSBP3 CRISP3 RNASE2 SST KRT23 BEX1 PDLIM5 HAUS2 GALNT1 TM4SF1 CEACAM5 HNRNPA3
LGR5 REG1A CALML5 DNAJA3 DPYSL2 FABP5 CYP51A1 DEFA6 LXN CEP170 CALD1 OSBPL8 BASP1 TMEM63A COL11A1 UGT2B15 KLK11 SLC12A2 USP48 JAG1 SIGLEC15 DEGS1 LYZ CRIP1 OPN3
EFHD2 DUOX2 MPO MORF4L1 TPPP3 PDGFRA KIF5B SCGB1D2 PFDN4 FGL2 PKIA ZBTB20 RGS5 COL10A1 RBFOX1 NSG1 PDGFRL PCP4 CAMP ISG15 SLC5A1 FABP1 ZBTB18 MNDA SAP30
APOB MBL2 NCF1C LGALS13 TXNL1 SLC75A1 DOCK9 DEFA5 METRN KLK10 PRR11 LONP2 SLURP1 ATP8A1 AP1G2 PRKAR1A HEPH HMGCS1 UPF3A FYB1 TMC5 ARHGEF4 LRRC15 CLEC2B CLEC11A
CIAO3 KLK8 CDH17 DMTF1 SPN DIP2A POLR1B TCF7 VAMP1 FGR RETN TECR FGFR1 SV2C PRRC2C ZNF611 TARDBP IKZF1 REG3A ZBTB7A COL14A1 MAPK8IP3 VPS13C DEFB4A MXRA8
KLK7 SRD5A1 DNA2 COL5A1 ENPP1 SLC6A14 ATP5ME APC2 PPP3CA KANK1 RPS27L G3BP2 VPS4B ENAH FAM13B FCN1 TPSAB1 RNF128 FAM111A CACNA2D2 CENPU CLIC3 NDUFB2 G0S2 BIRC3
ATP2B2 XPNPEP1 EIF1AX AKR7A3 DPEP1 LRP8 MUC13 TPD52 F12 SMPD3 DNAJB14 ACSL1 CDK5RAP3 HAUS3 EVI2A YTHDF2 PUDP PRPF40A PLCXD1 CA6 DES KLK6 CENPM HIPK1 WASHC3
ZBTB1 CLCN7 GUSB S100A7 PRKAR2B MMD BTG1 RGS4 RTN3 COX7A2 PODNL1 NUP210 DPYSL3 DGKZ LIPG PDCD4 AP1AR ADIPOQ NDUFA5 YTHDF3 ARG1 MLPH EI24 GALNT3 AKAP9

Decreased expression (249):
SPRED2 SSBP2 RPS4Y1 XPO7 AQP3 ANPEP EIF1AY GNAS FBN2 RELB EMX2 HOPX SELENOP SLC6A8 KRT18 KDM5D MBOAT7 MAGEA3 CDC20 SNCA CA12 GYPC RBPMS TFPI MOXD1
CPM PRMT1 CLDN10 PRKD3 ZDHHC6 LAMP3 SFTPB GNAI1 PRAME COL4A6 ACTB AKR1C3 SLC47A1 GPNMB SERPINE2 COL4A5 FAM30A TFPI2 ALDH1A2 CARMIL1 PTHLH NPR3 DUSP5 PRNP PDE4B
GALNT14 SLC2A1 SNRPB SEL1L3 MXI1 CHST11 SCGB1A1 CCL18 CXCL13 MMP1 ADAMTS1 IMPA2 FJX1 KRT17 ABCG2 SPART PLCB1 HLA-B PDGFC DDX3Y KLF9 RAB13 FAR2 CX3CL1 NFKB1
KLF6 ZNF274 SLC4A1 CHKB CAPNS1 CLIC2 ANGPT1 ALAS2 IL13RA2 BPGM DZIP1 ENPP2 LTF TARBP1 RFTN1 SCNN1A FOXG1 BCAP31 ITPKB ARG2 JPT2 SPRY1 BEX3 DLST PLPP3
CCN3 DEPP1 IL6R ADIPOR1 G6PD FMO1 DENND1B DAZAP2 SERPING1 PRDX1 DMTN SELENBP1 WFDC2 BCL6 DHTKD1 SLC39A8 LAPTM4B ATG5 RBMS1 PDHX FGFR3 FMO2 FAXDC2 QPCT NDNF
DENND2B UBE2S TACSTD2 RETREG1 ODC1 LTA4H DIRAS3 POSTN PLEKHA1 SLC22A4 NPL BBOX1 IFI16 LDHB FOLR1 TRIP6 FOSL2 FLRT3 BAG1 ATF3 MMP10 FBL ELP5 DLK1 HACD1
UBAP1 NEBL TNFRSF1A USP9Y SIAH2 RHOH TAGLN2 ADGRE2 ATP6AP1 IFITM3 TSC22D1 MAOB ADCY3 PRKD2 PER1 ADGRL2 CYB5R2 YIPF5 CDH3 KRT19 CTSC LITAF RNF14 PRKD1 TCTA
CD59 KRT6A CRYAB FLI1 KRT7 HSPA4L CHEK2 RBM38 IGFBP6 DAPK1 PCOLCE2 ANP32A TOP1 ANKS1B STOM TNFAIP3 CD9 SFTPA2 YES1 R3HDM4 LPAR1 PKD2 CD81 TGM2 STK26
GSTP1 VRK3 PLAUR LRP12 BHMT2 TOX DNAJC12 TNFRSF10B AOX1 CSRP3 MAGEA12 SEPTIN9 UCHL1 CTSB WT1 AQP1 ITM2A KCNJ16 EPB42 CADM4 TMEM230 NR4A3 CAPG TRIM58 TAF9B
RANBP9 ADM GANAB STAT3 CDK2AP2 GDI2 NUCB1 AKR1C2 SLC14A1 IL1A PRKCH PELI2 PNMA8A ELL2 SLC6A15 CES1 ADIPOR2 PRDX6 SPRY4 TUBB2A VPS37B RIT1 GSDME KANK2

Link: https://ncbi.nlm.nih.gov/gene/5796
